Organism: Homo sapiens
Source: Enrichr library LINCS L1000 Chem Pert Consensus Sigs
Set type: genes differentially expressed after treatment with a drug or compound
Resource: https://maayanlab.cloud/sigcom-lincs/#/Download

Up-regulated or higher (245):
ABCB4, ACAT1, ADH1A, ADH1C, ADH5, AKR1B10, AP1G2, APCS, AQP9, ATF3, ATP11B, ATP6V1D, BATF3, BCHE, BSG, C1QA, C1QB, C1RL, C3, C4BPB, C6, C9, CA12, CALML3, CASP8,
CCL5, CCN1, CCNB1, CD14, CD163, CD320, CDK7, CDKN2A, CDO1, CEP57, CFH, CFHR2, CFTR, CHMP4A, CLIC3, CLN5, CNN3, COL16A1, COL2A1, COL5A1, COL5A2, COL7A1, COL9A3, CRCT1, CRIP1,
CRP, CSTA, CXCL10, CYB5A, CYP2C8, CYP2E1, CYP3A7, DAAM1, DEFB1, DHRS1, DLK1, DPYD, DROSHA, DSP, EFEMP1, EFHD1, EIF4G1, ELP1, EML3, ENC1, EPHA3, ERH, F12, FAM162A, FCGBP,
FGFBP1, FMOD, FOXF1, FOXF2, FRS2, FZD2, GATM, GC, GGH, GLO1, GLUD1, GLUL, GOT1, GPX2, GTF2B, HACD3, HLA-DMA, HMGB2, HMGCS1, HMGCS2, HOXB2, HOXB6, HOXB7, HOXC10, HPGD,
HSP90AA1, HSPA6, IDS, IFI27, IFI30, IFI44, IFT25, IGFBP6, IL18, IL1RAP, INHBA, IQGAP2, ITGB4, JMJD6, KLK10, KLK5, KRT14, KRT17, KRT23, KRT5, KRT6A, KRT6B, KRT7, LEPROTL1, LGALS3BP,
LGALS8, LMAN1, LMNB1, MCTP2, MED21, MEIS1, MFAP4, MKNK1, MRPL22, MRPL39, MRPS30, MS4A6A, MTHFD1, MUC5B, NDUFS4, NKX3-1, NNT, NPR3, NR1H2, ODAM, PCK1, PCLAF, PCOLCE, PCSK6, PDGFRA,
PDLIM1, PFN2, PGAM1, PI3, PIP, PITX1, PLA2G2A, PLAGL1, PLEK2, PMPCB, PPP2R5E, PRKAA1, PSG5, PSMD10, PTN, PXMP2, RBBP7, RCAN2, REEP5, RGL1, RGS2, RGS4, RPS5, S100A14, S100A2,
S100A7, S100A8, S100A9, SC5D, SCGB2A1, SCGB2A2, SCML1, SDC2, SDHD, SERPINA6, SERPINB1, SERPINB2, SERPINB3, SERPINF1, SFN, SGCB, SKP1, SKP2, SLC11A2, SLC27A2, SLC2A1, SLC38A1, SLIT2, SLPI, SMC1A,
SMYD2, SNTB1, SNX7, SOX9, SPRR1A, SPRR1B, SPRR2B, SSX1, STATH, STC2, STK17A, STK26, SYNGR3, TCAF1, TDO2, TENM3, TGFBI, TGM1, THBS1, TIMM9, TIMP3, TLE1, TLR4, TM2D3, TMED7,
TMEM106C, TMEM14A, TMEM176A, TMEM267, TNNT1, TNS3, TOP2A, TRIM29, TRMT11, TSPAN13, TTR, TWIST1, TYMS, UGT2B15, UGT2B17, UGT2B4, UQCRQ, VPS72, VSIG4, XAF1

Down-regulated or lower (245):
ADA2, ADD3, ADGRF5, ADGRL4, ANK2, AP2A2, AP2M1, ARG2, ARMCX1, ASAH1, ASAP2, ASRGL1, ATP1A2, ATP8B1, AZIN1, AZU1, BHLHE41, BMP4, BTG2, CADPS2, CALCRL, CAPN3, CASP10, CAV1, CCDC86,
CCDC92, CDH1, CES3, CHAC1, CHD7, CHFR, CHGB, CHL1, CHRDL1, CHST15, CLC, CLDN8, CLGN, CMTM6, COBL, CRISPLD2, CRYM, CTBP2, CXCL14, CXCL5, CYBA, CYP4B1, DCLK1, DDIT4, DDX39A,
DIAPH2, DIP2C, DNMT3B, EDF1, EGFL6, EIF2AK3, EIF5, ELANE, ELF5, EMCN, ENPEP, EPCAM, ERAP2, FA2H, FABP4, FAM117A, FAM86B1, FBXL5, FBXO11, FMO1, G0S2, GALNT3, GDF15, GIMAP6, GNAI2,
GPM6B, GPRC5B, GREB1, GTF2H3, HAUS2, HLA-B, HLA-C, HLA-F, HLA-G, HOMER3, HPCAL1, HTATIP2, ICA1, ICAM2, IFRD2, INSR, ITGA6, ITPKB, KAZN, KCNJ16, KCNK12, KDR, KLHL21, KRCC1, KRT19,
LAPTM4B, LCK, LIN28A, LUM, LXN, MAF, MAFB, MAGEH1, MAP4K3, MATN2, MBTPS1, MFSD12, MGAT4B, MICAL2, MMP3, MMP7, MRPL23, MRPS2, MS4A3, MT1E, MT1F, MT1H, MT1HL1, MT2A, MYLIP,
NAV2, NDN, NEBL, NELL2, NMB, NPTX1, NPTX2, NPY1R, NSMF, NUP93, OARD1, OLFM4, PAEP, PCDH9, PCSK1N, PDE4B, PDE9A, PDK4, PDZK1IP1, PGLS, PHLDA1, PIP5K1B, PLAAT1, PLAAT3, PLCL2,
PLIN2, PMEL, PODXL, POSTN, POU2AF1, PPP1R16B, PPP2R3A, PRG2, PRKAR2B, PRR7, PRTN3, PRUNE2, PSAP, PTCH1, PTGDS, PTX3, PYCR1, QPCT, RASSF2, RCN1, RETN, RFTN1, RGCC, RNASE2, RNASE3,
RNF103, RNF167, ROPN1B, RPS26, RPS4Y1, RPS6KA2, RRP8, S100P, SAT1, SCAMP5, SCG3, SCUBE2, SELL, SERPINB9, SERPINI1, SFPQ, SFRP1, SLC12A1, SLC1A1, SLC2A5, SLC6A14, SPINT2, SQSTM1, SRPX, SRSF6,
ST8SIA1, STC1, STX1A, TATDN2, TBC1D16, TBC1D4, TCIM, TEX10, TFF1, TFPI, TFPI2, TIAL1, TIMP4, TMEM158, TNFRSF17, TOB1, TOB2, TPD52, TRIB2, TSPO, TSPYL5, TSR1, TUBB2A, TUBB2B, UBE2E3,
UCP2, UMOD, WAC, XPNPEP1, YME1L1, YPEL5, ZBTB16, ZBTB18, ZC3H4, ZDHHC14, ZDHHC6, ZFAND5, ZNF160, ZNF302, ZNF423, ZNF586, ZNF611, ZNF721, ZNF93, ZSCAN18

Gene set: 3-methyl-GABA
